CRCGN008_HEPG2_24H:H05
Homo sapiens, Harmonizome dataset Carcinogenome Chemical Perturbation Carcinogenicity Signatures

p-rosaniline.hcl 2.5 um perturbation at 24 h in HEPG2 (Carcinogenome)

Set type: small molecule perturbation
Association: gene-small molecule perturbation associations by differential expression of gene following small molecule perturbation
Measurement: gene expression by L1000 assay

Increased expression (234):
CDPF1, INPP1, TIMP2, MTHFD2, LRP10, CNPY3, DDIT4, EGR1, ZFP36, NPDC1, NMU, BZW2, EIF4EBP1, BACE2, SQSTM1, P4HTM, CTSL, MYLK, POLD4, GRB10, PCK2, INPP4B, VAT1, TXNRD1, DNAJB2,
HERC6, CHMP6, MYC, KCNK1, CASP10, IER3, PRKCH, MBNL2, ADO, NOL3, CEBPD, ARHGEF2, JADE2, DUSP6, DSG2, ACOT9, P4HA2, FOSL1, ATF4, TRIB1, YARS1, PHGDH, IL4R, CASC3, ELL2,
RNPEPL1, VAV3, OAS2, CD55, ASL, MX1, TMEM140, TNIP1, DRAP1, PTPN12, SLC35F2, PRAF2, MACF1, RALB, LGALS4, ICAM1, PADI1, PDGFA, IFI44L, SSBP2, CLPX, NPC1, TBXAS1, DUOX2, AARS1,
ZMIZ1, PFKL, ECD, MVP, CAB39, SQOR, CDK17, ARFGAP3, PMM2, TES, APOLD1, IGF2R, CLDN16, PLSCR1, HIF1A, GFPT1, F2RL1, SERPINE1, OXCT2, KDM6B, NCSTN, RTP4, ZBTB20, SMG5, NES,
BTNL8, GCNT3, FAM124B, TOMM34, MUC13, CHMP1A, SRC, KCNS1, HS1BP3, CALU, TJP2, IGF2BP2, ALDH3B1, IST1, RRP12, MBTPS1, GNA15, PFDN2, PLOD3, SMAD3, AADAC, CHN1, WARS2, PBLD, TBKBP1,
ATF6, CFLAR, MAFF, DBN1, NBR1, UTP18, RNF220, N4BP3, SCFD1, ADGRG1, SDC4, SCRN1, MMUT, GUCY1A1, ETV7, HKDC1, ADH5, CDH6, MINK1, GOLPH3, VPS4A, FBXO7, VNN2, TRADD, MNT,
ARSL, CES2, ADAP2, ALDOB, WDTC1, RGPD2, ISG15, ZBTB22, UAP1, CREB5, BDH1, PAMR1, ZNF282, CSNK1A1, MUC4, HSPBAP1, F2R, LOC107987462, ZMYM2, MMRN1, DEFA6, VWA1, MRPS18B, GAL3ST4, IFI44,
DHX8, VNN1, RXRG, KLF9, LAX1, ARMCX3, SNAPC2, RAB11FIP2, GPR19, VSIG4, ADAT1, PELI2, JAM3, NECTIN4, HGS, SERPINB2, MEF2D, CA6, TERF2IP, ASMTL, RSAD2, PHF20L1, PTK2, KDM5A, SEC24C,
DOK5, S1PR1, MT1F, IL36A, LONRF3, SLCO4A1, ATOSB, NARS1, RNF103-CHMP3, GMPPA, RIPK1, CYP4F3, SEPSECS, NR1I2, FLNC, KIF13B, ACTN4, TUT7, ERN1, ZNF358, HSPB2, HPSE, AXIN1, TM4SF20, ATP6V1F,
REC8, PHKA1, CD7, APLNR, ZBTB35, MMD, CAPNS1, EPHA2, ENTPD1

Decreased expression (211):
TRIB3, CDC20, TARBP1, COG7, AURKB, TCTN1, ZW10, PLEKHJ1, ISOC1, ICAM3, FDFT1, CDC25B, HSD17B11, IARS2, CCNB2, PGM1, ACAA1, PLK1, REEP5, LDHD, ALDOC, POLE2, MELK, HMGCR, NUP85,
HMGCS1, MYBL2, IDI1, CHEK1, STMN1, NLRP2B, ELAC2, AZGP1, USP6NL, PSRC1, DDB2, HSPB1, MCM10, PDZD2, SUV39H1, SOAT2, CCNA2, PGAM4, BIRC5, DNMT1, RBM15B, NT5DC2, PSME2, ITGAE, THAP11,
WRAP53, B4GAT1, CD58, CDK1, BNIP3, ERCC6L, KIF18A, DERA, POLA2, DSCC1, HEBP1, MAPK13, AUNIP, TEDC2, ST6GALNAC2, POLD1, FASTKD5, HAT1, HSPA8, FAM234B, CDCA8, HSPA1A, GPER1, ADI1, YKT6,
RIOX1, PAGR1, FIRRM, NCAPH, RMI1, SESN1, CCNB1, RABL6, BUB1B, TOP2A, CEP76, MAPK9, ELP5, WDCP, RECQL4, MSH2, PGRMC1, DHCR7, CYP4F8, TRAPPC4, LRIG1, GMNN, MSMO1, HMGB3, ASF1B,
GINS2, NUDT6, ZDHHC6, PSMD10, YAF2, POLR1A, WASF1, ORC3, NUCB2, TRAP1, KLHDC2, SLC39A6, MSH6, NFKBIA, RPUSD2, CEBPA, HADH, PMCH, RNF139, BCL7C, KIF11, TARBP2, DHRS2, DBI, YEATS4,
NVL, NUP107, SPDL1, PPP3CC, HACD3, TMEM97, TOPBP1, CDCA3, IRX5, GSTM2, ALG6, JMJD4, TBC1D10C, DCK, ZNF202, CCNF, TM7SF3, NRIP1, TMCO1, FANCI, XPO1, CASP3, SCUBE2, TCEA2, SUV39H2,
TK1, RWDD3, CCDC15, TSEN2, NCAPD3, PGAP2, SMIM29, PGP, LIN7B, AMDHD2, CHAD, ECH1, OIP5, CKAP5, ICMT, TIPIN, TXNDC9, DBF4, CDK4, TCERG1, RFC5, MSANTD2, SUGCT, ITGB3BP, SLC37A4,
TAF5L, SRPK3, SLC14A1, FEN1, NEK4, ZNF274, PUF60, MLEC, CLCN6, SMCO4, NR1H3, FBXO5, CHAF1B, VRK1, STIMATE, PYCR3, SAC3D1, PEX11A, DCP2, SIX1, ZNF473, LRRC42, FBXL6, CHIC2, DOC2B,
CDC6, YARS2, KIF22, FXYD6-FXYD2, MANF, ATF5, PTHLH, GINS1, WASHC4, BNIP3L, TRIP13
